Organism: Homo sapiens
Source: Harmonizome dataset LINCS L1000 CMAP Signatures of Differentially Expressed Genes for Small Molecules
Set type: small molecule perturbation
Association: gene-small molecule associations by differential expression of gene following small molecule perturbation
Measurement: gene expression by L1000 assay

Increased expression (91):
1060P11.3, ACSM3, ALCAM, APOD, BTG2, C14orf132, CAPN2, CAST, CCNG2, CD55, CDC42BPA, CDK5RAP3, CDKN1B, CDKN1C, CST1, CST3, DCUN1D4, DDB2, DEPTOR, DST, DUSP4, EFHC1, EFNA1, EGR1, EIF2S3,
ELF3, EPS8, FOXD1, GCC2, GDF15, GOLGA8A, GOLGA8H, GPR37, GRB7, GRN, GSTZ1, HBP1, HERPUD1, HNMT, HNRNPD, IMPDH2, KDM3A, KIF20A, KLHDC2, LAMP2, LEPROT, LGR5, LITAF, LRP10, LSM5,
MOAP1, MOK, MTSS1, MVP, MYO6, NDRG1, NT5E, OGT, PAN2, PAPSS2, PHF20, PLCB4, POLR1D, PRAME, PTPN12, PTPN6, RGS2, RSRP1, RTN2, S100A12, S100P, SAT1, SECISBP2L, SEL1L, SEPTIN10,
SLC12A2, SLC38A2, SLC67A1, SORL1, SPAG4, STAT6, TAX1BP1, TMSB15A, TPM2, TRIM2, TRIM22, TRIP6, TSPAN4, TXNIP, VTCN1, WIPI1

Decreased expression (68):
ABAT, ACOT7, ADGRG2, ADH1B, AK2, AKR1B10, B4GALT5, C1orf116, CCL5, CCND3, CCNF, CDC25A, CDH1, CHPT1, CLEC2B, COL1A2, COL3A1, COL5A1, CORO1A, CYB561, CYB5A, CYP1B1, DCN, DHCR24, DHCR7,
DHRS11, EBP, EPHA3, FADS1, FAH, GJA1, HOPX, HPGD, HSPA1A, ID1, IGF1, IGL, ITM2A, KRT6A, KYNU, LAPTM5, LCP1, LUM, MALL, MREG, MSMO1, NDUFS8, NPY, NPY1R, PI3,
PNP, PODXL, POLE2, PPIC, PRMT1, QDPR, RPS6KA1, S100A7, SFTPB, SLC1A1, SLC43A3, SLPI, SPP1, SRD5A1, TMEM45A, TUBB6, UBE2N, UPP1

Set: BRD-K42191735_buparlisib_SKBR3_24_h_1.11_um
